Organism: Homo sapiens
Source: Enrichr library LINCS L1000 Chem Pert Consensus Sigs
Set type: genes differentially expressed after treatment with a drug or compound
Resource: https://maayanlab.cloud/sigcom-lincs/#/Download

Up-regulated or higher (245):
CLDN3, HMGB3, AKR1B10, SPINK1, AURKA, PLXND1, HAUS3, SH3TC1, NLRP2, HPGD, MAGEA3, KIF4A, TCIM, NEUROD1, G6PD, SLCO3A1, TPRKB, GOLGA8A, ID1, SLBP, CDA, KRT18, RELB, CYC1, AKR1C3,
TACC3, DEFA5, HAL, SYNDIG1, TCF4, MAGEA1, UBA1, NDP, SCML2, SMARCA5, UCP2, ARGLU1, MAGEA4, ARFGEF1, DAZAP1, FASN, DLX2, ACO1, TGFA, RAB5IF, PRKCB, HMBS, SMC4, ARNT2, AURKB,
HHEX, RACGAP1, FGA, ADD2, FAM171A1, CSF2RB, AKR1C1, SORD, PLOD2, PCGF3, TMSB15A, SORL1, APOH, INSIG1, ANKRD49, UGDH, HSPH1, SLC37A4, UBE2S, HNRNPD, PLXNC1, PPFIA1, EIF5A, SLC39A4, DLC1,
SCGB2A1, UTP3, HSPA14, PHYH, SLC26A3, ANO10, TMEM70, LRP8, LEF1, TUFT1, MAGEA12, MCM7, PVALB, IL1R1, KDM6A, QPCT, DMTF1, FRAT2, PSD3, PPP3CA, TFPI2, CYP3A5, PDGFC, LAMB1, CLDN10,
JADE3, PAEP, CD40, SCNN1A, ITGAE, SLC20A1, GPX2, SERPINA1, AZGP1, PRKAR2B, NXN, PRDX2, FPR1, ODC1, COL6A1, SOHLH2, PLPP2, CKS2, APRT, TF, PRAME, TBC1D9, CHST2, HLA-DQA1, CYBA,
PLEKHM1, EGLN3, SMAD1, GABRE, JUNB, APMAP, TIMM13, TPD52, SNRNP40, TGFBI, LBP, ORM1, MLPH, CTNNAL1, POLE3, ALDH2, NID2, CHPT1, EXT1, MAEA, SH3GL3, SRD5A1, MTCL1, IFT25, CLGN,
COL1A2, NMU, SLC38A1, TRAF3, GINS1, MAP4K4, AGR2, MICAL2, DCT, DNMT3B, S100P, MMP2, MRTFB, SNCA, ALOX5, CSRP2, APOB, CCNB1, OIP5, CPT1A, SCGB1D2, PRPF4, PIP, TSPAN5, ZBTB18,
TCTA, TFRC, NEK2, BTBD3, TMEM14B, GNG11, GINS2, FABP6, MAGEA6, TRIB3, HMMR, TDO2, FRYL, PLCXD1, CHMP6, EPCAM, SHTN1, NTS, TIMP1, ESPL1, NUAK1, SSX1, DHCR7, ZBED5, ZNF217,
ALB, STC1, CKAP4, CUX1, ADGRG2, PAXIP1, IKZF1, APOC1, TIMM17B, CRP, TMEM165, TCERG1, CPS1, IPO13, PLK1, NRCAM, AHSG, LY75, GNAS, SOCS2, MYB, USP9X, MAF, COL6A2, RUFY3,
UGT8, TGFB1, HMGB2, KIAA0232, SQLE, DCP2, DBF4, CPD, NFE2, NUSAP1, CRLF3, NFE2L3, SCD, TBL1X, EPB41L4B, HK2, CP, F2RL1, DHRS2, FABP1

Down-regulated or lower (244):
IGBP1 EAF2 PPP1R15A ATP11B ABLIM1 AGTR1 FHL1 RGCC ATF3 SIX2 A2M RSL1D1 PITPNC1 RAB8B UFC1 IFI44L KLF5 CAMK2N1 EMP1 HERC6 KRT13 B4GALT4 MS4A4A DSG3 COPS7A
GABRP NOP53 RPS4Y1 TANK SERPINB4 NUPR1 F3 RHOC SPARCL1 ACYP2 IFIT3 PCK2 NOL3 SRC PRELP SLC6A14 ZMAT3 PPP1R3C ALDH1A3 DDX3Y PCSK1N IFIT1 RBM34 TOMM20 NREP
CSDE1 SLC4A4 GYPC VAT1 SSBP2 CLIC4 RET SCG2 RAB23 RGS13 TMEM47 SLPI CRABP2 FBLN5 ARHGEF3 PTHLH PHACTR1 DDR2 ACTA2 ARHGEF10 S100A2 MIA NRIP3 CLEC2D SPINK2
IVNS1ABP ZNF277 LGALS3 BDH2 KAZN KDM5D RSAD2 TPM2 MT1X ASS1 CCDC92 S100A9 RTP4 PLPP3 TAGLN CXCL2 MAFB CXCL14 MAPK1IP1L IFITM3 EIF1AY EPS8L2 GAS1 CRYAB IGSF1
SP100 KAT6B UBE2J1 GNAQ LRRN3 CD59 CRELD2 CXCL3 ISG15 RGS1 NDRG2 HTR2B OSBPL10 YEATS4 IFITM1 FOXD1 CNN1 NIP7 SH3YL1 TGFBR3 PRR16 AQP1 LGALS3BP MFAP5 DCUN1D4
SEMA3B PTP4A1 MCOLN1 TGFBR2 IFITM2 PHLDA1 MAB21L2 CPB1 TAOK3 BBOX1 PPP1R11 GRN HPS5 ITPRID2 COG7 SFRP1 KRT6B SCRG1 IPO7 PIGP COX7A1 OAS2 FABP4 MAL SLC1A1
ANXA5 GPR18 CCNB1IP1 MEIS1 ZNF91 MAFF IFI44 CLDN8 KRT14 ITGBL1 MED6 PSAT1 NTRK2 AQP3 FBLN1 RGS5 SERPINB3 MGP KRT16 RCAN1 PDGFD SKAP1 F8 LMO4 NT5E
DBT TLK2 SERPINB2 DENND2D OXA1L SAMD9 ARMCX1 FOXC1 RFNG TRIM22 DRAM1 AIM2 FLT3 ZNF652 TNS1 FBN2 KRT15 MX1 ENO2 LOX GPC3 RMND1 MT1M SERPINA3 RBP1
STMN2 RGS4 LMO3 NEU1 LAMP3 CAMLG EIF3M ADH1B PLAT ADPRM TLR4 TNFSF10 MYH11 IL1A SERPINB5 GBP1 PRL ADGRL2 IMPDH2 KRT5 HOPX ZFP36 ERAP2 TARBP1 HLA-B
DDX60 RPL36 RARRES1 SFRP4 PDZK1IP1 BEX1 IFI6 SERPING1 ELF5 DDAH2 RPS6KA2 DNAJB2 LMOD1 TIMP3 SPRED2 PLK2 IGFBP6 ZBTB43 AK4

Set: PF-03049423
